Organism: Homo sapiens
Source: Harmonizome dataset CM4AI KOLF21J CRISPRi Gene Perturbation Atlas
Set type: gene perturbation
Association: gene-gene perturbation associations by differential expression of gene A following perturbation of gene B
Measurement: gene expression by RNA-seq

Increased expression (352):
ZNF630, BTD, EGFL7, TMED4, LDLRAD4, GPR135, PLD1, HDAC11, CLK1, GUCY1A2, TRIP6, FEZF1, CIC, SGSM1, STMN3, LRRC3B, ZNF250, HDAC5, SHISAL2B, NMT2, G6PC3, UQCC6, ZBTB48, REPS2, FDXR,
SLC26A11, CASP7, ALDH16A1, SARDH, IL1RAPL1, SIRT6, MFAP3, NPSR1, ARHGAP30, TRIL, NOL4, DDR2, SULT1A2, FN3K, LIN37, MED19, MED10, ZNF180, PPT2, DNAAF3, GORASP1, WHAMM, SLC38A4, NPW, DHRS1,
TMEM222, RDH13, POLK, KLHL21, DCAF15, GPRC5C, KCTD6, MAP2K7, RAC2, SLC2A14, PRODH, CDKN1A, TTLL6, ZBTB38, SARS2, KIF27, TMEM143, NUDT12, IGFBP6, GPRIN1, NT5M, MRPL24, RNF141, ALKAL2, GPSM2,
AP5M1, SLC35A2, PNPLA6, GINS3, MON1B, SYCE1L, ZFP2, ERVH48-1, C1QTNF1, ZNF256, RTL4, PILRB, TRABD, NOMO1, CFAP92, ODAD2, CLBA1, YJU2B, H2BC21, GUCY1B1, PSPN, NIN, CNEP1R1, GPX7, PANK4,
GK5, TMEM38B, CGREF1, DTX3, SMN1, NUAK2, CHRND, MCEE, SCGB2B2, LMAN2L, ZNF461, TNK1, DMAP1, MAP7D1, RUNDC3A, DEGS2, C19orf73, CAMK1, FLT3, DTX4, CDK2, CATSPERG, BBS1, TRIM61, TFPT,
RRAGD, MTNR1A, TMEM91, MARCHF4, ZNF594, SLC22A17, UPB1, DPH2, MAOB, RCE1, MAPKAPK3, YAF2, PCED1A, GNA15, ZNF598, ZNF2, CYP27A1, DCTN3, NBPF1, USP18, GSAP, NTSR1, HSPA4L, GNMT, FBN1,
WDR72, PDP1, NRCAM, FERMT3, TTC17, SMKR1, EVA1C, MAPKBP1, PDE2A, DUOX1, ZNF549, TLL1, ENOX2, EMP3, CCNDBP1, HAGHL, ETNPPL, S100A16, RAD21L1, EGR1, AADAT, ALKBH8, MPV17L2, ADGRA2, GRK7,
CTC1, RASGRP4, DCAF6, ZNF317, PDGFB, ZCCHC24, SKA1, GAS2L3, CYP2J2, B3GAT2, KCNJ12, NPAS1, ZNF296, PPP1R26, MSH4, LY6G5B, CPEB3, LRRC38, TK2, SYTL2, TRAPPC6B, EVI2B, MOXD1, RHBDF1, ACAD11,
GPR146, FZD5, ZNF418, TSPAN13, LPAR2, MAEA, TWF1, TRIM9, CERCAM, ECM2, MMP2, BHMT, C20orf96, TUBGCP5, PTS, WFDC2, DDX54, ADCY9, SOCS6, TRPM3, APPBP2, STK32A, TMTC3, NTPCR, ATP6V1D,
KCNQ2, NFATC2, DNAAF11, PDGFA, METTL4, TRIQK, THG1L, SNAPC3, POLR2D, LRRC1, RAB11FIP4, ADCY8, TADA1, SLC30A6, MCTP2, CSTF2, CTNNA2, H2AC8, SGMS1, AHCYL1, RFC2, DGKZ, RIC8B, ERBB4, RPL11,
REL, COQ3, TEK, PAN2, HS3ST3B1, COPS6, ARSJ, ZNF133, NADK2, GPATCH1, A1BG, MTHFR, TMEM259, TOR1B, HAS2, TRMT5, MCUR1, ASXL3, ZNF154, RFNG, NXT2, DNASE2, BBS2, EML6, NTRK3,
PIGG, RNF170, MIER3, PHAF1, ISG20, ARHGEF4, PABIR3, DEDD, SLC25A28, ACTMAP, YAE1, HPRT1, ANKRD30BL, IRF1, NINJ1, RPGRIP1L, ZNF737, LRATD2, ZNF432, KMT5C, SLC44A5, CD59, STAMBP, CHMP5, PSEN1,
WWTR1, PPP3CA, RBM4, LINGO2, IL1RAPL2, MYL9, TMEM267, KLF15, ANTKMT, ZDHHC12, MIER2, LMO3, ERMP1, ANKRD36B, ST8SIA2, P3H2, DEGS1, CPOX, NAB2, EPS15L1, TAC3, SLC6A8, VCPKMT, RASL10B, IL20RA,
SEL1L, ATP6V1B2, CDADC1, NAAA, ZNF793, GNB1L, BLVRA, TMEM169, PARM1, STARD10, SEC24A, VAPA, C2CD3, CCNE2, KRT19, ASB1, GOPC, NLGN3, ADCY3, ZNF700, ZBTB17, SDK2, MPI, CYB561, TFE3,
KLHDC7A, WDR54

Decreased expression (183):
PICALM, STXBP1, PAXIP1, DNAJC9, GOLIM4, BLTP3B, NSL1, PTPRN2, TANC1, SFXN1, PSMC4, SPC25, PAIP1, FAM131A, NRAS, DDX56, AKT1, LDOC1, LNP1, RNF217, RBM18, ZNF12, PRTFDC1, TPBG, CRIP3,
TTN, RABL2B, EMC7, ZNF761, ATAD3B, ECHDC2, DNAH3, LGALSL, CDK10, NT5C, PLK4, MYRFL, HERPUD2, RGL2, COA6, FBLN1, SETD9, DNAJC5, PPP1R15A, SLC68A1, WDSUB1, TYW5, TMEM47, ANO2, NSMCE4A,
JADE2, ADGRG2, YPEL3, ZNF79, CCN1, GFUS, GPAT4, SLC66A3, MISFA, ZBTB20, SRGAP3, ARFGAP1, RTCA, ATP6AP1, PEX3, POLR2J3, MIB2, CDK9, PRKCG, AMZ1, LRRCC1, PRR3, IDS, NUCB1, PTRHD1,
PDPK1, SMIM30, DEAF1, NDEL1, CAMK2D, NRM, GRK6, AFF2, RFX8, PLSCR1, RPA2, AGO4, FZD6, ANKRD39, TFIP11, USP38, RINT1, TMEM138, PGLS, ZNF655, DPH7, NKIRAS1, LHX4, SYNPO2, ANKRD54,
RBM23, FKBP15, ANTXR2, CHRNA7, UPF2, URGCP, STK32C, LANCL1, PIAS4, AP4M1, TMEM158, AGPAT2, MAP4K2, LIN54, PABPC1L, WDR53, INPP5E, PFDN4, PSMA7, PARG, PRKRIP1, PPP1R12B, COMMD10, RICTOR, TRIT1,
PLBD1, KBTBD7, LRIG2, PYCR2, CCDC47, PSME2, NDUFA12, DEXI, DCTN4, STK39, HNRNPL, AARSD1, SYNE2, R3HDM1, MIS18A, TRAK1, CDR2, HS3ST4, PHKB, PTPRJ, ATG7, EXT2, RB1, PAXBP1, ASMTL,
DDR1, LRP1, PSMC3, APPL1, ARHGAP19, DDX21, RIMKLB, TMEM39A, FMN2, SEMA4B, RBM7, HCCS, GTF2H5, WDR73, ZSCAN5A, ZCCHC10, ATP6V1C1, BLOC1S5, PIPOX, CEPT1, KLRG2, CTNNA3, PPWD1, GASK1A, MFAP2,
ATXN7L1, WAPL, UBE2V1, RAC1, GARS1, FASN, GLB1, UQCC3

Gene list: COPZ1
coatomer protein complex, subunit zeta 1. This gene encodes a subunit of the cytoplasmic coatamer protein complex, which is involved in autophagy and intracellular protein trafficking. The coatomer protein complex is comprised of seven subunits and functions as the coat protein of coat protein complex (COP)I-vesicles. Alternative splicing results in multiple transcript variants. [provided by RefSeq, Nov 2012] (NCBI Entrez Gene Database, 22818)
